# BC-07-FZ32_0.1uM

Organism: Homo sapiens
Source: Harmonizome dataset NIBR DRUG-seq U2OS MoA Box Gene Expression Profiles
Set type: drug perturbation
Association: gene-drug perturbation associations by differential expression of gene following drug perturbation
Measurement: gene expression by RNA-seq

Dose=0.1uM, PF-573228, Inhibitor of fibronectin-directed migration;Co-Inducer of apoptosis in pancreatic cancer;FAK inhbitor targeting PTK2 (Novartis, 11612883)

Increased expression (4):
TNNI3 CLPTM1L RPL41 VAPA

Decreased expression (2):
- CRKL (CRK like proto-oncogene, adaptor protein)
- EP400 (E1A binding protein p400)

Link: https://pubchem.ncbi.nlm.nih.gov/compound/11612883
